CPC003 HA1E 24H-nnc 26-9100-10.0
Homo sapiens, Enrichr library LINCS L1000 Chem Pert

Set type: genes differentially expressed after treatment with a drug or compound
Resource: https://clue.io/

Up-regulated or higher (119):
- ABCA6 (ATP binding cassette subfamily A member 6)
- ADRA1A (adrenoceptor alpha 1A)
- AKAP9 (A-kinase anchoring protein 9)
- ALDH9A1 (aldehyde dehydrogenase 9 family member A1)
- ALDOA (aldolase, fructose-bisphosphate A)
- ANK1 (ankyrin 1)
- AOX1 (aldehyde oxidase 1)
- APOE (apolipoprotein E)
- ARID4B (AT-rich interaction domain 4B)
- ASGR2 (asialoglycoprotein receptor 2)
- ASPN (asporin)
- ATP2B2 (ATPase plasma membrane Ca2+ transporting 2)
- BRCA2 (BRCA2 DNA repair associated)
- CACNA1G (calcium voltage-gated channel subunit alpha1 G)
- CAD (carbamoyl-phosphate synthetase 2, aspartate transcarbamylase, and dihydroorotase)
- CAST (calpastatin)
- CBLL1 (Cbl proto-oncogene like 1)
- CCDC144A (coiled-coil domain containing 144A)
- CCNB2 (cyclin B2)
- CDH3 (cadherin 3)
- CEP76 (centrosomal protein 76)
- CIZ1 (CDKN1A interacting zinc finger protein 1)
- CLEC1B (C-type lectin domain family 1 member B)
- CLPX (caseinolytic mitochondrial matrix peptidase chaperone subunit X)
- CMAS (cytidine monophosphate N-acetylneuraminic acid synthetase)
- CPD (carboxypeptidase D)
- CTNNAL1 (catenin alpha like 1)
- DDX3X (DEAD-box helicase 3 X-linked)
- DIPK2B (divergent protein kinase domain 2B)
- DNAI2 (dynein axonemal intermediate chain 2)
- DNMT1 (DNA methyltransferase 1)
- EPB41L2 (erythrocyte membrane protein band 4.1 like 2)
- EPHX2 (epoxide hydrolase 2)
- ETF1 (eukaryotic translation termination factor 1)
- EXOSC4 (exosome component 4)
- FBXO7 (F-box protein 7)
- FERMT2 (FERM domain containing kindlin 2)
- FOXM1 (forkhead box M1)
- GAPDH (glyceraldehyde-3-phosphate dehydrogenase)
- GPD2 (glycerol-3-phosphate dehydrogenase 2)
- HERC5 (HECT and RLD domain containing E3 ubiquitin protein ligase 5)
- HS3ST3A1 (heparan sulfate-glucosamine 3-sulfotransferase 3A1)
- HSPA1A (heat shock protein family A (Hsp70) member 1A)
- HSPG2 (heparan sulfate proteoglycan 2)
- HTR5A (5-hydroxytryptamine receptor 5A)
- HUS1 (HUS1 checkpoint clamp component)
- IER3 (immediate early response 3)
- IFNAR1 (interferon alpha and beta receptor subunit 1)
- IFT122 (intraflagellar transport 122)
- IFT81 (intraflagellar transport 81)
- IGHM (immunoglobulin heavy constant mu)
- IGHMBP2 (immunoglobulin mu DNA binding protein 2)
- IL16 (interleukin 16)
- IMPG1 (interphotoreceptor matrix proteoglycan 1)
- IRF5 (interferon regulatory factor 5)
- ITCH (itchy E3 ubiquitin protein ligase)
- ITGB1BP1 (integrin subunit beta 1 binding protein 1)
- ITPK1 (inositol-tetrakisphosphate 1-kinase)
- ITSN1 (intersectin 1)
- KAZN (kazrin, periplakin interacting protein)
- KCND3 (potassium voltage-gated channel subfamily D member 3)
- KCNJ12 (potassium inwardly rectifying channel subfamily J member 12)
- KCNJ13 (potassium inwardly rectifying channel subfamily J member 13)
- KCNJ14 (potassium inwardly rectifying channel subfamily J member 14)
- KCNJ5 (potassium inwardly rectifying channel subfamily J member 5)
- KCNK5 (potassium two pore domain channel subfamily K member 5)
- KCNMA1 (potassium calcium-activated channel subfamily M alpha 1)
- KDM4A (lysine demethylase 4A)
- KRT4 (keratin 4)
- LAMP2 (lysosome associated membrane protein 2)
- LCN2 (lipocalin 2)
- LHCGR (luteinizing hormone/choriogonadotropin receptor)
- LILRB3 (leukocyte immunoglobulin like receptor B3)
- LMO4 (LIM domain only 4)
- LTBP4 (latent transforming growth factor beta binding protein 4)
- MAB21L1 (mab-21 like 1)
- MAGI1 (membrane associated guanylate kinase, WW and PDZ domain containing 1)
- MAPK14 (mitogen-activated protein kinase 14)
- MAPRE3 (microtubule associated protein RP/EB family member 3)
- MPZL1 (myelin protein zero like 1)
- MSH6 (mutS homolog 6)
- MTF2 (metal response element binding transcription factor 2)
- NFATC3 (nuclear factor of activated T cells 3)
- NOTCH1 (notch receptor 1)
- NPRL3 (NPR3 like, GATOR1 complex subunit)
- NR0B1 (nuclear receptor subfamily 0 group B member 1)
- NR0B2 (nuclear receptor subfamily 0 group B member 2)
- NR3C1 (nuclear receptor subfamily 3 group C member 1)
- NR4A2 (nuclear receptor subfamily 4 group A member 2)
- NRF1 (nuclear respiratory factor 1)
- NRXN2 (neurexin 2)
- NTRK2 (neurotrophic receptor tyrosine kinase 2)
- OGT (O-linked N-acetylglucosamine (GlcNAc) transferase)
- OSBPL7 (oxysterol binding protein like 7)
- P2RY13 (purinergic receptor P2Y13)
- PLEKHH3 (pleckstrin homology, MyTH4 and FERM domain containing H3)
- PPIA (peptidylprolyl isomerase A)
- PPP1CA (protein phosphatase 1 catalytic subunit alpha)
- PRPF18 (pre-mRNA processing factor 18)
- PRPF4 (pre-mRNA splicing tri-snRNP complex factor PRPF4)
- PSG3 (pregnancy specific beta-1-glycoprotein 3)
- PSMD10 (proteasome 26S subunit, non-ATPase 10)
- PTMA (prothymosin alpha)
- RBM42 (RNA binding motif protein 42)
- RPL18 (ribosomal protein L18)
- SNX11 (sorting nexin 11)
- SOS2 (SOS Ras/Rho guanine nucleotide exchange factor 2)
- SPICE1 (spindle and centriole associated protein 1)
- SYNRG (synergin gamma)
- TAF9B (TATA-box binding protein associated factor 9b)
- TAPBPL (TAP binding protein like)
- TBC1D1 (TBC1 domain family member 1)
- TGFBR2 (transforming growth factor beta receptor 2)
- TIMP3 (TIMP metallopeptidase inhibitor 3)
- TJAP1 (tight junction associated protein 1)
- TLE4 (TLE family member 4, transcriptional corepressor)
- WSB1 (WD repeat and SOCS box containing 1)
- WWOX (WW domain containing oxidoreductase)
- ZNF329 (zinc finger protein 329)

Down-regulated or lower (95):
ABHD5, ADCY2, ADSS2, AKR1C1, ANXA11, AP3S2, ARFRP1, ARHGAP25, ARHGEF18, ARID1A, ARID5B, ASAP3, ASS1, ATP2C1, ATP4A, ATP7A, BABAM2, BAD, BBIP1, BBX, BCR, BLVRB, BMP10, BMP15, C1orf21,
CACNA1I, CACNB1, CACNG5, CATSPERG, CCDC59, CCDC81, CCL18, CCL22, CD53, CD55, CD7, CDH2, CELSR3, CETN2, CFLAR, CHD7, CHL1, CLDN7, CNPY2, COL18A1, CPS1, CPS1-IT1, CYP51A1, DDX49, DICER1,
DKK3, DMWD, DR1, EDDM3B, EDF1, EGR4, EIF2S2, ELK1, EML4, EPOR, ERG, ESRP2, ESRRA, FOS, GH1, GOLGB1, GRN, GTSE1, GZMA, H1-6, HCG4B, HSBP1, IGFBP1, IGFBP2, KCTD5,
KXD1, LCOR, MIR9-1HG, MRGBP, NOP14-AS1, NTRK2, PDIA6, REX1BD, RFC2, RFC5, RGS2, RNPS1, SBSPON, SLC14A2, SLC2A6, TCOF1, UBE3B, UFM1, VGLL4, XBP1
